Organism: Homo sapiens
Source: Enrichr library RNAseq Automatic GEO Signatures Human
Set type: genes differentially expressed between conditions of a GEO RNA-seq study

Up-regulated or higher (250):
SMPDL3A, BACH1, TNFRSF8, LBR, RHEBL1, TNRC6A, EPAS1, TBC1D9, EGLN1, MMP17, FLRT3, ATP6V0E1, FBXO32, BMP6, MEIS1, DNAJC1, ALPP, SINHCAF, VANGL1, MAP1B, PODXL, ZNF410, QSOX2, LRIG3, SRD5A1,
AC010970.2, ERLIN1, FHIP2A, DIAPH1, CEP295NL, MGAT2, RP11-20I20.1, EBP, TNFRSF11A, PLAC1, FDPS, SYNDIG1L, PEA15, HOXB6, SPRY1, ANKRD46, PEDS1, CPNE2, MVK, PTDSS1, RPIA, CYBRD1, KRT17, OR8T1P, CNRIP1,
M6PR, EXTL3, SNAI1, RNF13, CD164, TGFB2, VIP, NUP160, MPZL3, PLK1, CD44, CADM1, DHCR7, FAM24B, PCSK9, TMEM87A, UBE2E3, CENPN, SLC27A2, FGFR3, FAM117A, TAF5, PDCD1LG2, ABHD2, NPB,
VASN, PLLP, ARK2C, FAS, NRXN3, PMP22, PTPRZ1, KIF2C, CLMP, RAPGEF2, SRRM3, DOCK5, IFFO1, H2BC11, VASP, JAG1, DRAM1, NCF2, TLE4, LST1, PLK4, HAS3, CKS1B, SDC4, HAS2,
ZCCHC9, GNG12, SDC2, JARID2, GJA5, CERS2, AC013444.1, ZDHHC7, RUNX1, LMO4, RP11-161H23.10, RBMS2, AMFR, HNRNPCP1, TLE1, NDP, DNMBP, IGF2R, LMO2, MFAP5, CCDC177, NTN4, TXNDC12, RAI14, PKNOX2,
MBOAT1, SEMA4B, GPAT3, OAF, YAP1, HOXB7, CENPW, ARPC5L, TRIP10, KCTD5, HSPE1, KRT16, MRPL51, HUS1B, DKK1, CBFB, LDAF1, MFN2, SMAGP, CCN3, MC2R, RASSF5, SLC16A9, CD55, AP1AR,
LPCAT1, MYLIP, OTULINL, KRT8P47, VGLL3, TMEM41A, ZNF23, IL15RA, PRRX2, RP11-872D17.8, PLAAT2, HACD2, DTNB, ARL6IP6, TMEM35B, SUSD6, TGOLN2, TOR1B, SLC37A3, CDKN1B, SPRED2, LRRC8D, HLA-V, SDC1, GALNT2,
PRNP, PLPP3, MMP15, B4GALT5, AMMECR1L, KLF14, ATL3, ZFAND3, CD276, H3C8, FANCC, ZDHHC20, H2AC10P, LMO7, MUC13, TGFBR2, WNT5A, CD300E, KLF3, FOXL1, DAB2, UPF3B, HMGB2, C2CD4C, SLC9A6,
KBTBD11-OT1, TXNDC5, IL20RB, COL5A3, RIMKLB, OTUD1, NECAP2, SCRN1, SCIN, STC2, NRN1, CREB5, ANXA1, IQGAP1, IL1RAP, PTTG1IP, SLC8B1, YWHAH, STAT5A, ANTXR1, CLDN12, RP11-564D11.3, DAG1, PLSCR4, RXFP1,
METRNL, HOXA10, CRYAB, UNC5A, ZFYVE21, SOCS3, TM9SF4, TGFBR3, CEMIP2, LYSMD2, THBD, STOM, PID1, SLC19A2, AGPAT5, IL6R, IL27RA, H4C14, CDC20, SOWAHC, IGFBP3, MED12L, OIP5, GPC5, NBL1

Down-regulated or lower (250):
CARD8, TMEM198B, BBOF1, AGR2, ASB9, HECW1, TRIM16, FAHD1, LIN7B, AGXT, CFAP36, JAKMIP3, FAHD2A, MYO7A, KAT14, RBBP4P1, POU5F1B, VAMP2, WNT11, PRR3, CREB1, OR1F1, SERPINF1, CARD19, NECAB3,
CTSD, ECHDC3, TSNAXIP1, SLC25A11, ACY1, EFR3B, RMND5A, COL9A3, ALPI, WDR91, PRCC, EPB41L1, PITPNA, RPL22L1, VPS35L, MRPS31P5, SLC25A29, UVSSA, SLC67A1, USP18, SYNM, IVD, MTMR4, SCTR, COLQ,
RP11-529F4.1, HDAC11, PMM2, CAPZA1, CD22, PYROXD2, REEP6, SARDH, PUDP, CAPS, RORC, CLCC1, NOL9, PIGM, COQ9, PDXP, GREB1, LRRC23, ESPN, SPATA20, COL18A1, NR2E3, PTGES3L, PRXL2B, RAD52,
TRAPPC9, RP11-797H7.1, PROCA1, SMIM10L2B, ENO3, ACSL5, FLVCR1, CD99L2, GSTT1, TXNRD1, HSPB8, C2orf68, DIRAS3, POLR3B, HSDL1, DPF3, PRDM4, NXPE3, RAP1GAP, FOXJ3, SLC38A6, DHX33, KANSL3, ACBD4, PREX1,
OSBPL7, FAM227A, TCTN1, MPI, VMAC, CRYL1, CLU, CTNNBIP1, CCDC40, MSL1, CLK2, ACP6, ATAT1, KIAA1217, PIP4K2C, DARS2, UBE2D2, PBX2, MTFR1L, PLA2G6, GRHPR, BLTP2, ALDH6A1, GPT, HIPK1,
LMLN, CCDC159, CLTRN, ARHGEF9, ALKBH6, G6PD, L3MBTL1, NUDT22, PHC1, PHAF1, MATCAP1, NRSN2, RP13-104F24.1, RITA1, WDR59, STX1B, COL5A1, VSIG10L, RP4-777O23.3, ARSB, ACO2, DPF1, FAH, NICN1, STXBP2,
KIAA0040, TVP23C-CDRT4, STRA6, ACADS, SH3BP1, SSX2, MKNK1, FAM219A, EIF2B5, STAT2, BLVRB, ROGDI, NETO2, MPP2, NQO2, MAN2B2, KIF3B, PWWP2A, IQCK, LMF1, IFT88, LMAN1L, PCSK4, VAMP1, TPGS2,
PIERCE1, MYLK3, SIRT3, DHRS1, ADIPOR2, DNAI7, SCART1, TMEM268, ABHD14B, CABLES2, TEX56P, DENND6B, GALT, PEX19, MT1F, MEGF8, PLCD1, TMEM164, PRPH, VPS37B, RPUSD3, TEKT4P2, ABHD4, GSR, ODAD4,
CDK20, SUSD1, TRIM16L, KCNQ1, SMIM14, AF011889.5, SELENBP1, SPATA17, DENND1C, IDH2, PPP6R2, MAN2B1, FAM86FP, ZNF664, BABAM1, SNED1, BRSK1, PRRC1, EIF4EBP2, BTBD1, ACTR3B, MOSPD3, WDR31, HERC2P2, ZFP90,
PRKCZ, RBBP4, LDHD, PLEKHA3, TSPYL1, BSCL2, ASS1, OSCP1, CCDC180, SLC35B4, PTPN6, PSMD9, CDK18, PIR, ENO2, CCDC116, PRUNE1, DYNC2I1, VIT, DNAL1, CFAP263, TBCK, LMO1, KLRG1, SEMA4F

Gene list: Multivalent Pwwp2A Z-Marked Organ GSE78003 1
Study: GSE78003
